BB-78-LT85_10uM
Homo sapiens, Harmonizome dataset NIBR DRUG-seq U2OS MoA Box Gene Expression Profiles

Dose=10uM (Novartis)

Set type: drug perturbation
Association: gene-drug perturbation associations by differential expression of gene following drug perturbation
Measurement: gene expression by RNA-seq

Increased expression (98):
- MT2A (metallothionein 2A)
- S100A2 (S100 calcium binding protein A2)
- TIMP1 (TIMP metallopeptidase inhibitor 1)
- RHOB (ras homolog family member B)
- MYL2 (myosin light chain 2)
- UPP1 (uridine phosphorylase 1)
- LGALS1 (galectin 1)
- HRNR (hornerin)
- S100A11 (S100 calcium binding protein A11)
- BLVRB (biliverdin reductase B)
- MYL6 (myosin light chain 6)
- HMGA1 (high mobility group AT-hook 1)
- ID3 (inhibitor of DNA binding 3)
- RPS21 (ribosomal protein S21)
- CRYAB (crystallin alpha B)
- PMEPA1 (prostate transmembrane protein, androgen induced 1)
- RPS14 (ribosomal protein S14)
- CD59 (CD59 molecule (CD59 blood group))
- TMSB10 (thymosin beta 10)
- ATP6V0B (ATPase H+ transporting V0 subunit b)
- SCD (stearoyl-CoA desaturase)
- S100A6 (S100 calcium binding protein A6)
- PRR9 (proline rich 9)
- OCIAD2 (OCIA domain containing 2)
- C19orf33 (chromosome 19 open reading frame 33)
- RPL35 (ribosomal protein L35)
- RPLP2 (ribosomal protein lateral stalk subunit P2)
- CA3 (carbonic anhydrase 3)
- ARPC1B (actin related protein 2/3 complex subunit 1B)
- IL18 (interleukin 18)
- FAU (FAU ubiquitin like and ribosomal protein S30 fusion)
- GSTO1 (glutathione S-transferase omega 1)
- MT1H (metallothionein 1H)
- SH3D19 (SH3 domain containing 19)
- MFSD2B (MFSD2 lysolipid transporter B, sphingolipid)
- TM4SF1 (transmembrane 4 L six family member 1)
- NPC2 (NPC intracellular cholesterol transporter 2)
- CD63 (CD63 molecule)
- SSR3 (signal sequence receptor subunit 3)
- KRT17 (keratin 17)
- NNMT (nicotinamide N-methyltransferase)
- TGM2 (transglutaminase 2)
- NME1-NME2 (NME1-NME2 readthrough)
- SCG5 (secretogranin V)
- KRT34 (keratin 34)
- SERPINE1 (serpin family E member 1)
- RHOC (ras homolog family member C)
- ELOB (elongin B)
- MVP (major vault protein)
- KLF2 (KLF transcription factor 2)
- KRT18 (keratin 18)
- ATOX1 (antioxidant 1 copper chaperone)
- UBC (ubiquitin C)
- PFN1 (profilin 1)
- TMBIM6 (transmembrane BAX inhibitor motif containing 6)
- RPL37A (ribosomal protein L37a)
- RPLP0 (ribosomal protein lateral stalk subunit P0)
- TRIB3 (tribbles pseudokinase 3)
- MRPL41 (mitochondrial ribosomal protein L41)
- TSPO (translocator protein)
- FOXD1 (forkhead box D1)
- ZNHIT1 (zinc finger HIT-type containing 1)
- TRMT112 (tRNA methyltransferase activator subunit 11-2)
- PLAU (plasminogen activator, urokinase)
- GSTP1 (glutathione S-transferase pi 1)
- KISS1 (KiSS-1 metastasis suppressor)
- TUBA1C (tubulin alpha 1c)
- OSBP2 (oxysterol binding protein 2)
- GADD45GIP1 (GADD45G interacting protein 1)
- VIM (vimentin)
- NEDD4L (NEDD4 like E3 ubiquitin protein ligase)
- RHOF (ras homolog family member F, filopodia associated)
- ID1 (inhibitor of DNA binding 1)
- SLC25A37 (solute carrier family 25 member 37)
- IFFO1 (intermediate filament family orphan 1)
- LIN37 (lin-37 DREAM MuvB core complex component)
- SEC61A1 (SEC61 translocon subunit alpha 1)
- MILR1 (mast cell immunoglobulin like receptor 1)
- PTRHD1 (peptidyl-tRNA hydrolase domain containing 1)
- ECI1 (enoyl-CoA delta isomerase 1)
- FDFT1 (farnesyl-diphosphate farnesyltransferase 1)
- UBA52 (ubiquitin A-52 residue ribosomal protein fusion product 1)
- WIPI1 (WD repeat domain, phosphoinositide interacting 1)
- GLRX (glutaredoxin)
- SPNS1 (SPNS lysolipid transporter 1, lysophospholipid)
- PFDN2 (prefoldin subunit 2)
- RNF181 (ring finger protein 181)
- ARF6 (ARF GTPase 6)
- CIB1 (calcium and integrin binding 1)
- NUPR1 (nuclear protein 1, transcriptional regulator)
- RHOA (ras homolog family member A)
- PSMA7 (proteasome 20S subunit alpha 7)
- TSC22D3 (TSC22 domain family member 3)
- ANAPC11 (anaphase promoting complex subunit 11)
- MGLL (monoglyceride lipase)
- DBI (diazepam binding inhibitor, acyl-CoA binding protein)
- ROMO1 (reactive oxygen species modulator 1)
- SLC3A2 (solute carrier family 3 member 2)

Decreased expression (47):
- DHRS2 (dehydrogenase/reductase 2)
- PCLO (piccolo presynaptic cytomatrix protein)
- PPME1 (protein phosphatase methylesterase 1)
- GSTM4 (glutathione S-transferase mu 4)
- EDN2 (endothelin 2)
- PDLIM1 (PDZ and LIM domain 1)
- CLPTM1L (CLPTM1 like)
- FHL2 (four and a half LIM domains 2)
- CHORDC1 (cysteine and histidine rich domain containing 1)
- SPARC (secreted protein acidic and cysteine rich)
- CPA4 (carboxypeptidase A4)
- FSTL1 (follistatin like 1)
- SLC12A7 (solute carrier family 12 member 7)
- ABHD10 (abhydrolase domain containing 10, depalmitoylase)
- HSPA1A (heat shock protein family A (Hsp70) member 1A)
- BMP4 (bone morphogenetic protein 4)
- PLCE1 (phospholipase C epsilon 1)
- MCM3 (minichromosome maintenance complex component 3)
- INKA2 (inka box actin regulator 2)
- BBS2 (Bardet-Biedl syndrome 2)
- CXCL14 (C-X-C motif chemokine ligand 14)
- SNAPC1 (small nuclear RNA activating complex polypeptide 1)
- CNNM3 (cyclin and CBS domain divalent metal cation transport mediator 3)
- UCP2 (uncoupling protein 2)
- MUC4 (mucin 4, cell surface associated)
- AKIP1 (A-kinase interacting protein 1)
- MAB21L4 (mab-21 like 4)
- FDXR (ferredoxin reductase)
- MOB3B (MOB kinase activator 3B)
- TARDBP (TAR DNA binding protein)
- SEMA4B (semaphorin 4B)
- STMN1 (stathmin 1)
- CRABP2 (cellular retinoic acid binding protein 2)
- MN1 (MN1 proto-oncogene, transcriptional regulator)
- ZNF500 (zinc finger protein 500)
- LOXL4 (lysyl oxidase like 4)
- NPPB (natriuretic peptide B)
- D2HGDH (D-2-hydroxyglutarate dehydrogenase)
- ZNF346 (zinc finger protein 346)
- PLAC8 (placenta associated 8)
- HLA-B (major histocompatibility complex, class I, B)
- TMEM37 (transmembrane protein 37)
- IVNS1ABP (influenza virus NS1A binding protein)
- TANGO6 (transport and golgi organization 6 homolog)
- MAGED1 (MAGE family member D1)
- LOXL1 (lysyl oxidase like 1)
- HNRNPF (heterogeneous nuclear ribonucleoprotein F)
